Gene list: nr1i2 00000000 liver lof mouse gpl1261 gse23780
Species: Mus musculus
Database: Enrichr library TF-LOF Expression from GEO
Study: GSE23780
Set type: genes differentially expressed after knockdown, knockout, mutation or overexpression of the named gene
Resource: http://www.ncbi.nlm.nih.gov/geo/

Up-regulated or higher (2):
- AI837181 (expressed sequence AI837181)
- Fbxo21 (F-box protein 21)

Down-regulated or lower (1):
Spmap2
